Organism: Homo sapiens
Source: Enrichr library LINCS L1000 Chem Pert
Set type: genes differentially expressed after treatment with a drug or compound
Resource: https://clue.io/

Up-regulated or higher (42):
CREM C6orf62 HEG1 CDK5RAP3 CPNE6 CACNB1 SLC5A6 ATXN3L BLZF1 BAHD1 ANKRD36BP2 MTERF3 BAHCC1 CIRBP CEP83 ARRB2 AXIN1 CIB2 RAB27A FAM149B1 VPS26C APOC4 DPM2 CD207 ARHGAP35
CRB1 CENPS CCL5 CDKN1C ASMT EPB41L1 DNASE1L1 MYLK STX1A MAPKAPK5-AS1 CASP10 IDE WDR26 AJAP1 FPGS CCDC92 GAPDH

Down-regulated or lower (66):
ACAA2, ACOT7, ADRB3, AKR1A1, ALDH3A2, APLNR, APOOL, BCKDHB, BICD2, BTF3P11, CAD, CEND1, CHAC1, COMMD8, COPZ1, CRTAP, CTSL, CXCR4, DAPK1, DECR2, DKFZP434A062, DSN1, DTX2, ECPAS, HUNK,
HUS1, IGHM, IL12A, IL13RA1, INTS9, ITCH, KATNA1, KCND3, KRT19P2, KRT5, LOC145678, LOC1720, MAB21L1, MEAK7, NCR1, NQO2, NR0B1, NR0B2, NR3C1, NR3C2, NR4A3, NRIP3, NRSN2, OGT, OR10J1,
OR7A5, PCBD1, PCLAF, PGAM1, PGGT1B, POLR2I, PPP1R14B, PRPF18, PSORS1C2, SMYD3, TBC1D1, TG, TNFRSF25, UBR7, YME1L1, YRDC

Gene list: CPC013 HEPG2 6H-BRD-K81609421-10.0
